Set: bumetanide-5117
Species: Homo sapiens
Database: Harmonizome dataset CMAP Signatures of Differentially Expressed Genes for Small Molecules
Set type: small molecule perturbation
Association: gene-small molecule associations by differential expression of gene following small molecule perturbation
Measurement: gene expression by microarray

Increased expression (97):
- ABCA7 (ATP binding cassette subfamily A member 7)
- ADCY9 (adenylate cyclase 9)
- AFF4 (ALF transcription elongation factor 4)
- APLP2 (amyloid beta precursor like protein 2)
- APOE (apolipoprotein E)
- ARHGDIA (Rho GDP dissociation inhibitor alpha)
- ARL1 (ARF like GTPase 1)
- CA5B (carbonic anhydrase 5B)
- CALM1 (calmodulin 1)
- CCDC186 (coiled-coil domain containing 186)
- CHM (CHM Rab escort protein)
- COL8A1 (collagen type VIII alpha 1 chain)
- COQ7 (coenzyme Q7, hydroxylase)
- CORO1A (coronin 1A)
- CREBZF (CREB/ATF bZIP transcription factor)
- CYP2J2 (cytochrome P450 family 2 subfamily J member 2)
- DLK2 (delta like non-canonical Notch ligand 2)
- DNAJB4 (DnaJ heat shock protein family (Hsp40) member B4)
- DZIP1 (DAZ interacting zinc finger protein 1)
- EFHC2 (EF-hand domain containing 2)
- EPHA7 (EPH receptor A7)
- FGB (fibrinogen beta chain)
- FN1 (fibronectin 1)
- GAD2 (glutamate decarboxylase 2)
- GNA13 (G protein subunit alpha 13)
- GRIP2 (glutamate receptor interacting protein 2)
- GRK3 (G protein-coupled receptor kinase 3)
- GSK3A (glycogen synthase kinase 3 alpha)
- H1-3 (H1.3 linker histone, cluster member)
- HERC6 (HECT and RLD domain containing E3 ubiquitin protein ligase family member 6)
- HROB (homologous recombination factor with OB-fold)
- IFI6 (interferon alpha inducible protein 6)
- IL12B (interleukin 12B)
- IL32 (interleukin 32)
- IL6 (interleukin 6)
- INPP4A (inositol polyphosphate-4-phosphatase type I A)
- KANSL1L (KAT8 regulatory NSL complex subunit 1 like)
- KHDRBS2 (KH RNA binding domain containing, signal transduction associated 2)
- KITLG (KIT ligand)
- KMT5A (lysine methyltransferase 5A)
- LAT2 (linker for activation of T cells family member 2)
- LIPG (lipase G, endothelial type)
- LMAN1 (lectin, mannose binding 1)
- LMNB1 (lamin B1)
- MAPK8IP3 (mitogen-activated protein kinase 8 interacting protein 3)
- MCL1 (MCL1 apoptosis regulator, BCL2 family member)
- MDM4 (MDM4 regulator of p53)
- MET (MET proto-oncogene, receptor tyrosine kinase)
- MGAT2 (alpha-1,6-mannosyl-glycoprotein 2-beta-N-acetylglucosaminyltransferase)
- MGAT3 (beta-1,4-mannosyl-glycoprotein 4-beta-N-acetylglucosaminyltransferase)
- MVK (mevalonate kinase)
- NAALAD2 (N-acetylated alpha-linked acidic dipeptidase 2)
- NAB2 (NGFI-A binding protein 2)
- NEDD9 (neural precursor cell expressed, developmentally down-regulated 9)
- NOLC1 (nucleolar and coiled-body phosphoprotein 1)
- NPM3 (nucleophosmin/nucleoplasmin 3)
- PDCD2 (programmed cell death 2)
- PDGFA (platelet derived growth factor subunit A)
- PDLIM4 (PDZ and LIM domain 4)
- PECAM1 (platelet and endothelial cell adhesion molecule 1)
- PLK4 (polo like kinase 4)
- PPP1R2C (PPP1R2 family member C)
- PRB1 (proline rich protein BstNI subfamily 1)
- PTPN12 (protein tyrosine phosphatase non-receptor type 12)
- PVR (PVR cell adhesion molecule)
- RAB11FIP3 (RAB11 family interacting protein 3)
- RAB6A (RAB6A, member RAS oncogene family)
- RB1 (RB transcriptional corepressor 1)
- RCAN1 (regulator of calcineurin 1)
- RDX (radixin)
- RGS6 (regulator of G protein signaling 6)
- RNF6 (ring finger protein 6)
- RPL10 (ribosomal protein L10)
- RPS9 (ribosomal protein S9)
- SFTPB (surfactant protein B)
- SKP2 (S-phase kinase associated protein 2)
- SLAMF7 (SLAM family member 7)
- SLC25A30 (solute carrier family 25 member 30)
- SMG7 (SMG7 nonsense mediated mRNA decay factor)
- SORBS1 (sorbin and SH3 domain containing 1)
- SRD5A3 (steroid 5 alpha-reductase 3)
- ST7L (suppression of tumorigenicity 7 like)
- STAT1 (signal transducer and activator of transcription 1)
- STK4 (serine/threonine kinase 4)
- STRN (striatin)
- SYDE1 (synapse defective Rho GTPase activating protein 1)
- TADA2A (transcriptional adaptor 2A)
- TBC1D8B (TBC1 domain family member 8B)
- TMEFF1 (transmembrane protein with EGF like and two follistatin like domains 1)
- TMEM231 (transmembrane protein 231)
- TNFRSF25 (TNF receptor superfamily member 25)
- TUBA4B (tubulin alpha 4b)
- UBXN1 (UBX domain protein 1)
- UST (uronyl 2-sulfotransferase)
- VWA5A (von Willebrand factor A domain containing 5A)
- ZNF268 (zinc finger protein 268)
- ZNF768 (zinc finger protein 768)

Decreased expression (99):
- ABCA3 (ATP binding cassette subfamily A member 3)
- ABHD8 (abhydrolase domain containing 8)
- ADCY6 (adenylate cyclase 6)
- ADGRB2 (adhesion G protein-coupled receptor B2)
- ANKRD36 (ankyrin repeat domain 36)
- AP1G2 (adaptor related protein complex 1 subunit gamma 2)
- ARHGEF16 (Rho guanine nucleotide exchange factor 16)
- ASH2L (ASH2 like, histone lysine methyltransferase complex subunit)
- B4GALT2 (beta-1,4-galactosyltransferase 2)
- BAHD1 (bromo adjacent homology domain containing 1)
- BAK1 (BCL2 antagonist/killer 1)
- BMS1 (BMS1 ribosome biogenesis factor)
- C6orf47 (chromosome 6 open reading frame 47)
- CDC42EP1 (CDC42 effector protein 1)
- CDH7 (cadherin 7)
- CDIP1 (cell death inducing p53 target 1)
- CFAP69 (cilia and flagella associated protein 69)
- CISH (cytokine inducible SH2 containing protein)
- CNNM4 (cyclin and CBS domain divalent metal cation transport mediator 4)
- CTAGE9 (CTAGE family member 9)
- CTDP1 (CTD phosphatase 1)
- CUL7 (cullin 7)
- DAP (death associated protein)
- DENND4B (DENN domain containing 4B)
- DEPTOR (DEP domain containing MTOR interacting protein)
- DSPP (dentin sialophosphoprotein)
- DZANK1 (double zinc ribbon and ankyrin repeat domains 1)
- EPHB6 (EPH receptor B6)
- EPPK1 (epiplakin 1)
- EYA4 (EYA transcriptional coactivator and phosphatase 4)
- FAM186A (family with sequence similarity 186 member A)
- FBXL7 (F-box and leucine rich repeat protein 7)
- FBXO2 (F-box protein 2)
- GABBR1 (gamma-aminobutyric acid type B receptor subunit 1)
- GMIP (GEM interacting protein)
- GUSBP3 (GUSB pseudogene 3)
- H3C7 (H3 clustered histone 7)
- HAUS2 (HAUS augmin like complex subunit 2)
- HDAC5 (histone deacetylase 5)
- HIRA (histone cell cycle regulator)
- HLA-DMA (major histocompatibility complex, class II, DM alpha)
- HOXA2 (homeobox A2)
- HOXC10 (homeobox C10)
- IFNAR1 (interferon alpha and beta receptor subunit 1)
- INPP5A (inositol polyphosphate-5-phosphatase A)
- ITPKC (inositol-trisphosphate 3-kinase C)
- KCTD7 (potassium channel tetramerization domain containing 7)
- KIAA0319L (KIAA0319 like)
- KLF13 (KLF transcription factor 13)
- LHFPL2 (LHFPL tetraspan subfamily member 2)
- LOC390998
- LRFN3 (leucine rich repeat and fibronectin type III domain containing 3)
- LZTS3 (leucine zipper tumor suppressor family member 3)
- MAP3K6 (mitogen-activated protein kinase kinase kinase 6)
- MAP6D1 (MAP6 domain containing 1)
- MATN3 (matrilin 3)
- MON1B (MON1 vesicular trafficking associated B)
- MTHFSD (methenyltetrahydrofolate synthetase domain containing)
- MUC3A (mucin 3A, cell surface associated)
- NBEAL2 (neurobeachin like 2)
- NOL10 (nucleolar protein 10)
- NXPH4 (neurexophilin 4)
- OAS3 (2'-5'-oligoadenylate synthetase 3)
- PACS1 (phosphofurin acidic cluster sorting protein 1)
- PAIP2B (poly(A) binding protein interacting protein 2B)
- PAK3 (p21 (RAC1) activated kinase 3)
- PBX3 (PBX homeobox 3)
- PLCB3 (phospholipase C beta 3)
- PMM2 (phosphomannomutase 2)
- POLL (DNA polymerase lambda)
- REPS2 (RALBP1 associated Eps domain containing 2)
- RHOBTB2 (Rho related BTB domain containing 2)
- RNF126P1 (ring finger protein 126 pseudogene 1)
- SCAI (suppressor of cancer cell invasion)
- SCML1 (Scm polycomb group protein like 1)
- SCUBE3 (signal peptide, CUB domain and EGF like domain containing 3)
- SEMA4D (semaphorin 4D)
- SHPK (sedoheptulokinase)
- SLC17A2 (solute carrier family 17 member 2)
- SLC20A2 (solute carrier family 20 member 2)
- SRGAP2 (SLIT-ROBO Rho GTPase activating protein 2)
- SUN2 (Sad1 and UNC84 domain containing 2)
- TGFB3 (transforming growth factor beta 3)
- THRAP3 (thyroid hormone receptor associated protein 3)
- TRIM45 (tripartite motif containing 45)
- TUBA3C (tubulin alpha 3c)
- USB1 (U6 snRNA biogenesis phosphodiesterase 1)
- VAT1 (vesicle amine transport 1)
- VGF (VGF nerve growth factor inducible)
- VPS11 (VPS11 core subunit of CORVET and HOPS complexes)
- WDR4 (WDR4 tRNA N7-guanosine methyltransferase non-catalytic subunit)
- WDR76 (WD repeat domain 76)
- YPEL1 (yippee like 1)
- ZBTB39 (zinc finger and BTB domain containing 39)
- ZC3H3 (zinc finger CCCH-type containing 3)
- ZFP30 (ZFP30 zinc finger protein)
- ZNF446 (zinc finger protein 446)
- ZNF606 (zinc finger protein 606)
- ZNF76 (zinc finger protein 76)
